DOT1L DELETION MOUSE GSE25911 CREEDSID GENE 454 DOWN
Mus musculus (genes given as human orthologs), ChEA3 benchmark signatures

Content: genes that go down after a single transcription factor is knocked out, knocked down or overexpressed (GEO study)

Genes (250):
ADAM17, AHCY, AK2, AKAP13, ANKRD24, ANP32E, ARFIP1, ARID1B, ARL6IP4, ATP5PD, BAZ2B, BCL2, BEX3, BPTF, CALM2, CCAR1, CCDC59, CCZ1, CD33, CD53, CD93, CDK4, CDK6, CDKN2C, CETN3,
CGNL1, CHD2, CHD9, CHST13, CHSY1, CMTM7, CNIH1, CNTD1, COMMD1, COPB2, DCTPP1, DCUN1D1, DEPTOR, DHDH, DNAJC10, DROSHA, DVL1, EEF1AKMT2, EEF2, EEF2K, EIF3C, EIF3E, EIF3F, ELAVL2, ELP2,
EMB, ENY2, ERBIN, ERO1A, ETFB, EYA1, FABP4, FABP5, FAF1, FAM111A, FANCG, FEN1, FHIP2B, FIP1L1, FKBP3, FNBP1L, FNTA, FOSL2, FRAT2, FRG1, FURIN, FUS, FUT8, GATD1, GBP3,
GBP7, GDPD3, GDPGP1, GNG10, GNG12, GOLPH3L, GPATCH4, GSTP1, GVINP1, H2AJ, H4C3, HDAC2, HECTD1, HIF1A, HMGB1, HNRNPA1, HNRNPA3, HNRNPAB, HNRNPH3, HNRNPU, HOXA10, HOXA3, HOXA9, HPGD, HPRT1,
HSPA2, HSPH1, IFITM1, IKZF2, IL17RA, INTS5, ITGA6, IVNS1ABP, JMJD1C, KCNQ1OT1, KLHL5, LDLRAD3, LENG8, LGALS1, LMAN1, LMO2, LRATD2, MACROH2A1, MALAT1, MAN2A2, MARS1, MBNL1, MEF2C, MEGF8, METTL14,
MGAT5, MILR1, MORF4L2, MPND, MRPL12, MRPL18, MRPL33, MRPL39, MUC13, MYCN, MYEF2, MYL10, MYLK, N4BP2, NARS1, NDUFA13, NDUFA2, NDUFA5, NDUFB7, NDUFC1, NEAT1, NEDD4, NKTR, NNT, NOC2L,
NOP56, NOP58, NUDT16L1, NUTF2, PARP9, PDCD4, PET100, PHGDH, PHKB, PIM1, PINK1, PNN, PPID, PPP1R10, PPP1R14C, PQBP1, PRELID3B, PRPF19, PSAT1, PSMB3, PSMB8, PSMB9, PTGES3, PYHIN1, QDPR,
RBMXL1, REPIN1, RHOJ, RNF217, RPL11, RPL13A, RPL18, RPL26, RPL27A, RPL28, RPL35, RPL36, RPL36A, RPL41, RPLP2, RPN1, RPS12, RPS14, RPS20, RPS29, RPSA, RSL24D1, RUNX2, SARS1, SCAF4,
SDHAF1, SEC61G, SELENOW, SELL, SEPHS2, SERPINF1, SET, SF3B1, SFPQ, SGK3, SHMT2, SIX1, SKAP2, SLC39A6, SLC44A2, SLPI, SMG7, SMIM14, SNORD104, SNX2, SPEG, SSB, ST8SIA4, TAX1BP1, TCP1,
TIFAB, TMED9, TMEM109, TRIM59, TTC13, TUBA1B, TYW5, UBE2A, UBXN1, UGDH, USP47, VAPA, VCP, VKORC1, VMP1, VPS33B, WDR3, WSB1, XIST, YWHAE, ZBTB18, ZBTB38, ZCCHC9, ZCRB1, ZFP36
